Set: Genes Changed In iSPNs Of 3 Mon HdhQ50 Vs HdhQ20 PMID32681824
Species: Homo sapiens
Database: Enrichr library HDSigDB Human 2021
Study: PMID:32681824
Set type: gene signatures collected for Huntington's disease research
Resource: https://www.hdinhd.org/

Genes (118):
- SAMD1 (sterile alpha motif domain containing 1)
- KLHL29 (kelch like family member 29)
- HRH2 (histamine receptor H2)
- XYLB (xylulokinase)
- SPTBN1 (spectrin beta, non-erythrocytic 1)
- WASH2P (WASP family homolog 2, pseudogene)
- WASH4P (WASP family homolog 4, pseudogene)
- SYT10 (synaptotagmin 10)
- LRFN4 (leucine rich repeat and fibronectin type III domain containing 4)
- WASHC1 (WASH complex subunit 1)
- POM121C (POM121 transmembrane nucleoporin C)
- SORBS2 (sorbin and SH3 domain containing 2)
- EPHB2 (EPH receptor B2)
- CSGALNACT1 (chondroitin sulfate N-acetylgalactosaminyltransferase 1)
- PABPC3 (poly(A) binding protein cytoplasmic 3)
- RPS6KA2 (ribosomal protein S6 kinase A2)
- MAPK8IP2 (mitogen-activated protein kinase 8 interacting protein 2)
- PKP4 (plakophilin 4)
- GART (phosphoribosylglycinamide formyltransferase, phosphoribosylglycinamide synthetase, phosphoribosylaminoimidazole synthetase)
- TMEFF2 (transmembrane protein with EGF like and two follistatin like domains 2)
- RORB (RAR related orphan receptor B)
- NR4A2 (nuclear receptor subfamily 4 group A member 2)
- CFLAR (CASP8 and FADD like apoptosis regulator)
- UTP23 (UTP23 small subunit processome component)
- SST (somatostatin)
- ASB6 (ankyrin repeat and SOCS box containing 6)
- RAB27A (RAB27A, member RAS oncogene family)
- WFS1 (wolframin ER transmembrane glycoprotein)
- SCD (stearoyl-CoA desaturase)
- GRK3 (G protein-coupled receptor kinase 3)
- MAML3 (mastermind like transcriptional coactivator 3)
- NOSIP (nitric oxide synthase interacting protein)
- NOL4L (nucleolar protein 4 like)
- SATB2 (SATB homeobox 2)
- TAX1BP1 (Tax1 binding protein 1)
- ABCC1 (ATP binding cassette subfamily C member 1 (ABCC1 blood group))
- NXPE3 (neurexophilin and PC-esterase domain family member 3)
- SPTBN2 (spectrin beta, non-erythrocytic 2)
- FMNL1 (formin like 1)
- TBR1 (T-box brain transcription factor 1)
- WASH6P (WASP family homolog 6, pseudogene)
- PDZRN3 (PDZ domain containing ring finger 3)
- KCNG1 (potassium voltage-gated channel modifier subfamily G member 1)
- TRIM9 (tripartite motif containing 9)
- CCNG1 (cyclin G1)
- SATB1 (SATB homeobox 1)
- LPGAT1 (lysophosphatidylglycerol acyltransferase 1)
- PLEC (plectin)
- AHCYL2 (adenosylhomocysteinase like 2)
- SNX33 (sorting nexin 33)
- NDE1 (nudE neurodevelopment protein 1)
- OBSCN (obscurin, cytoskeletal calmodulin and titin-interacting RhoGEF)
- POM121B (POM121 transmembrane nucleoporin B (pseudogene))
- TMEM229A (transmembrane protein 229A)
- DEAF1 (DEAF1 transcription factor)
- SPTAN1 (spectrin alpha, non-erythrocytic 1)
- DUS2 (dihydrouridine synthase 2)
- GPR157 (G protein-coupled receptor 157)
- B3GALT2 (beta-1,3-galactosyltransferase 2)
- PRR16 (proline rich 16)
- IQCK (IQ motif containing K)
- ETV5 (ETS variant transcription factor 5)
- NAGPA (N-acetylglucosamine-1-phosphodiester alpha-N-acetylglucosaminidase)
- EPHB6 (EPH receptor B6)
- ANK2 (ankyrin 2)
- KANK1 (KN motif and ankyrin repeat domains 1)
- PXN (paxillin)
- ZDHHC5 (zDHHC palmitoyltransferase 5)
- NWD2 (NACHT and WD repeat domain containing 2)
- BACH2 (BACH transcriptional regulator 2)
- SLC8A1 (solute carrier family 8 member A1)
- VASH1 (vasohibin 1)
- FEZF2 (FEZ family zinc finger 2)
- TYW3 (tRNA-yW synthesizing protein 3 homolog)
- AGPAT3 (1-acylglycerol-3-phosphate O-acyltransferase 3)
- HDAC4 (histone deacetylase 4)
- ETV6 (ETS variant transcription factor 6)
- NR1D1 (nuclear receptor subfamily 1 group D member 1)
- DENND11 (DENN domain containing 11)
- PDE3A (phosphodiesterase 3A)
- GALNT9 (polypeptide N-acetylgalactosaminyltransferase 9)
- ATRAID (all-trans retinoic acid induced differentiation factor)
- TSPAN17 (tetraspanin 17)
- RNF26 (ring finger protein 26)
- CNDP2 (carnosine dipeptidase 2)
- CYP26B1 (cytochrome P450 family 26 subfamily B member 1)
- HS3ST2 (heparan sulfate-glucosamine 3-sulfotransferase 2)
- YDJC (YdjC chitooligosaccharide deacetylase homolog)
- RAD17 (RAD17 checkpoint clamp loader component)
- WBP1 (WW domain binding protein 1)
- TMEM229B (transmembrane protein 229B)
- AK3 (adenylate kinase 3)
- ARHGAP23 (Rho GTPase activating protein 23)
- BRICD5 (BRICHOS domain containing 5)
- EXPH5 (exophilin 5)
- SLC36A1 (solute carrier family 36 member 1)
- FOXN3 (forkhead box N3)
- NPC2 (NPC intracellular cholesterol transporter 2)
- WASH3P (WASP family homolog 3, pseudogene)
- PABPC1 (poly(A) binding protein cytoplasmic 1)
- PIP4K2A (phosphatidylinositol-5-phosphate 4-kinase type 2 alpha)
- ARHGAP19 (Rho GTPase activating protein 19)
- COL19A1 (collagen type XIX alpha 1 chain)
- POM121 (POM121 transmembrane nucleoporin)
- RWDD2A (RWD domain containing 2A)
- NQO2 (N-ribosyldihydronicotinamide:quinone dehydrogenase 2)
- ADO (2-aminoethanethiol dioxygenase)
- MBOAT2 (membrane bound glycerophospholipid O-acyltransferase 2)
- TXNDC11 (thioredoxin domain containing 11)
- SQLE (squalene epoxidase)
- KIF20A (kinesin family member 20A)
- ZFC3H1 (zinc finger C3H1-type containing)
- NFIB (nuclear factor I B)
- KCNH1 (potassium voltage-gated channel subfamily H member 1)
- SAMD4A (sterile alpha motif domain containing 4A)
- CECR2 (CECR2 histone acetyl-lysine reader)
- PDE1A (phosphodiesterase 1A)
- PDZD9 (PDZ domain containing 9)
